Organism: Homo sapiens
Source: Harmonizome dataset NIBR DRUG-seq U2OS MoA Box Gene Expression Profiles
Set type: drug perturbation
Association: gene-drug perturbation associations by differential expression of gene following drug perturbation
Measurement: gene expression by RNA-seq

Increased expression (30):
CSNK2B CST3 APRT PHPT1 RPL35 RPS15 VTA1 DNAJC8 LMNA SELENOM LGALS1 ANXA2 GPS1 C19orf33 TUBGCP3 GAPDH ELMO1 LGALS3BP TBCB OLFML3 SSR4 CDPF1 TIMP1 SNX8 LSM7
CSNK1E HSPA9 RPS5 RPLP2 DCUN1D3

Decreased expression (3):
- SAMD4B (sterile alpha motif domain containing 4B)
- ELAVL1 (ELAV like RNA binding protein 1)
- KANK2 (KN motif and ankyrin repeat domains 2)

Set: BE-04-AN21_0.1uM
Dose=0.1uM, Mdm2 p53-binding protein inhibitor targeting MDM2 (Novartis)
